Organism: Homo sapiens
Source: CM4AI KOLF21J CRISPRi Gene Perturbation Atlas, Harmonizome

Up-regulated genes (235):
ABCC11 ABLIM3 ACSM1 ACTG2 ADAMTSL2 ADGRE1 AMIGO1 ANKRD20A1 AOC1 AOC3 APOH ARRB2 ASB17 ASPDH AXDND1 BOLL BTN1A1 C10orf67 C11orf87 C17orf75 C22orf42 C2CD4D C9orf57 CAPRIN1 CARD6
CBR3 CC2D1B CCL5 CCNA1 CD300LF CD5 CDC50B CDH10 CDH15 CDH26 CHRFAM7A CHRNB2 CHRNG CIAO2A CIMAP1B CLEC14A CNBD1 CNPY1 CNTNAP3B COA3 COPZ2 CORO6 CRTAM CRYBB3 CTNNBL1
CTRL CX3CL1 DAW1 DLK2 DLX4 DNAH5 DRC5 DRD3 DYNAP EIF2AK4 ERFL ETF1 F5 FADS6 FAM131C FAM167A FAM194C FGD2 FOXC2 FRMD1 GABRA4 GALR2 GDNF GDPD5 GHRHR
GNLY GRIN2C GRIN2D GSC H2AC15 HBA1 HBZ HEATR9 HES7 HOGA1 HPR HSPB6 HTATIP2 HTR4 IAPP IL11RA IL1A INPP5A INTS15 IRGM ISL2 KCNE1 KCNH1 KCNK16 KCNK9
KCNMB1 KIAA1328 KLRF1 KRT222 KRT86 LCN2 LGALS12 LGALS2 LOC122539214 LONRF1 LRRC41 LRRC74B LY6G6D MAGIX MBOAT4 MC1R MCHR1 MFAP5 MLPH MMP26 MRLN MS4A15 MUC16 MYADML2 MYCT1
MYLK4 MYZAP NAT2 NEUROD2 NHLRC4 NPBWR1 NUTM1 NUTM2B NXPH3 OPRK1 OR1F1 OR2B2 OR51B5 OR52E6 OR8G5 OSGIN1 P2RY8 PAX5 PCDH12 PCDHA1 PCDHA5 PCDHGA2 PCDHGC3 PELI1 PENK
PGLYRP2 PHF24 PIMREG PKHD1L1 PLA1A PLA2G2A PLA2G4D PLCXD3 PNLDC1 PRAP1 PRB2 PRSS21 PSD2 PTGDR PTGFR PTPN20 RASAL3 RBM24 RERG RFX6 RGL4 RGPD1 RGPD4 RSPH10B RTBDN
SAMD3 SEMA3G SERINC4 SFN SHC4 SIGLEC10 SIX6 SLC22A13 SLC25A13 SLC44A4 SLC46A3 SLC5A11 SLCO2B1 SMCO2 SMIM40 SMIM43 SMKR1 SMURF2 SNAP23 SOX18 SPATC1 SPEF1 SPEGNB SPINK1 SPMIP3
SPON2 SRD5A2 SSTR5 STARD6 TBC1D26 TBX6 TCN1 TGM6 THSD1 TIGIT TMEM139 TMEM176A TMEM255A TMPRSS15 TNNI3K TOR4A TPPP TRADD TRIM73 TUBA4B TUBB8 TUT1 UBLCP1 UCP1 VN1R1
VWA3B VXN WFDC10A ZAR1L ZC3H11A ZFP28 ZGLP1 ZNF367 ZNF492 ZNF689

Silenced gene: SF3A3
